Organism: Mus musculus
Source: Enrichr library Ligand Perturbations from GEO
Set type: genes differentially expressed after treatment with a ligand
Resource: http://www.ncbi.nlm.nih.gov/geo/

Up-regulated or higher (316):
Slc39a1, Psme2, B2m, Ran, Larp1, Usp18, Calm1, Cfp, Csf2rb2, GM2397, Pabpc1, Tnfrsf1a, Etnk1, Mrc1, Nfil3, Stam, Mtch2, Ifi47, Selp, Jun, Psmd7, Map1lc3b, Hspa8, Cox6a1, Birc5,
Eif1, Cox7a2, Slc2a1, Krtcap2, Mx2, Pml, Rhoq, Flot1, Ccl12, Rps10, Hsp90aa1, Tra2b, Igf2bp2, Elob, BC037034, Psmb9, Gbp3, Cd53, Iigp1, Eif3d, Atp5mj, Il4ra, Inpp5b, Gnai2, Susd6,
Bach1, Ifitm3, Tmsb10, Cdk1, Ctss, Mdfic, Plscr1, Pnp, Rab5c, Ndufc1, Cytip, Tap1, Zfp281, H2az1, Id1, Tiparp, Socs1, Mcl1, Rps27rt, Mmp13, Lgals1, Il17ra, Cebpb, Gm15772, Eps8,
Txnrd1, Rsad2, Rps3a1, Rpl13, Ugcg, Snx2, Actr3, Cxcl10, Atp6v0c, Ifitm6, Ldlr, Myadm, Ly6a, Tec, Irf1, Id2, Ankfy1, Hspa5, Rpl28, Bzw2, Skap2, Casp4, Trafd1, Txn1, Psmb8,
Gbp2, Ptpn1, Cd63, Ptma, Gpi1, Tpi1, Psmb10, Jpt1, Msr1, Icam1, Rars1, Ogfr, Rps7, Hnrnpa2b1, Rps28, Rac1, Cyrib, App, Tle3, Ube2s, Snx1, Tspo, Stat3, Rap1gds1, Tapbp,
Trim25, Lilrb4a, Ptp4a1, Trim30a, AI607873, Nsmce1, Lims1, Dr1, Ostf1, Snrpb, Junb, Pomp, Ppp1r15b, Bcl6, Trim21, Rin2, Uqcr10, Znfx1, Fcgr1, Ptger4, Lilrb4b, Pgk1, Clic4, Tpst1, Psma2,
Noct, Mcoln2, Irgm1, Ly6e, Pcbp1, Tgfbi, Snx10, Rpl18, Dscaml1, Eif4a3, Ythdc1, Rps3, Dab2, Hif1a, Irgm2, Gatm, Ldha, Uqcrq, Gbp2b, Mt2, Pla2g4a, Cdkn2d, Slc12a7, Pak1ip1, Uba7,
Rnh1, Eef1a1, Capza2, H3f3a, Nfkb1, Cbfb, Atp1a1, Tubb6, Casp1, Klf6, Gtf2f1, Btg1, Pstpip1, Rela, Ywhag, Rpl34, Gbp7, Rpl7, Ifit3, Il10, Myd88, Hnrnpm, Ifi202b, Mafb, Atp5mk,
Midn, Lamp2, Tax1bp1, Atp5f1c, Rps6, Tagln2, Saa3, Tpm4, Polr2f, Chmp4b, Cox6c, Ch25h, Ifih1, Bcl3, H3f3b, Tor1aip2, Agfg1, Rps18-ps6, Gadd45g, Pim1, Sertad1, Slc31a1, Cmpk1, Rmdn3, Mpp1,
Actg1, Gm7367, Litaf, Mapk6, Slfn2, Eif1a, Nupr1, Samhd1, Emp1, Sptlc2, Ahnak, Daxx, Ifi204, Furin, Cox7c, Nampt, Hsd17b10, Mx1, Cdc42se1, Gch1, Stx12, Psma6, Atp1b3, Ccr1, Actr2,
Spp1, Psmb3, Rpl21, Ccl7, Raet1a, Rps5, Msn, Ifit1, Prdx1, Rnf149, Srsf5, S100a10, B4galt3, Morf4l2, Il1rn, Rnf19b, Vmp1, Adam9, Fcgr2b, Rpl41, Atp5f1a, Lgals9, Zfp36, Tgtp1, Dck,
Rpl23a, Rrbp1, Prr13, Ccl3, Zfand5, Hck, Irf8, Nfe2l2, Gm11847, Ggta1, Ccl2, Ifi27l2a, Ifi35, Mthfd2, Ier3, Marchf5, Ifi203, Ifit2, Sh3bgrl, Mt1, Ifi211, Psma7, Sdc4, Igtp, Nfkbia,
Sdcbp, Plcg2, Ndrg1, Rps26, Hlx, Cct4, Dnaaf10, Spata13, Ppia, Tubb5, Cebpd, Ccl4, Psma3, H2-D1, A530040E14Rik, Eif2s3x

Down-regulated or lower (284):
Prmt2ip, 5031439G07Rik, Aamp, Abcc3, Abcg1, Acadm, Actb, Adam15, Adcy7, Add1, Adgre1, AF251705, AI506816, Akr1a1, Anapc5, Anpep, Anxa1, Anxa2, Anxa5, Anxa6, Ap1s1, Apobec1, Apoe, Arf1, Arfgap2,
Arhgap39, Arhgap45, Arhgdib, Arl4c, Arpc1b, Arpc3, Atox1, Atp13a2, Atp6v0d1, Atp6v1b2, Basp1, Blnk, Bmyc, Bri3, Btg2, Grcc10, C1qa, C1qc, C3ar1, C5ar1, Calm2, Capg, Capns1, Ccl9, Ccnb2,
Ccndbp1, Ccng2, Ccr2, Cd14, Cd68, Cd72, Cd81, Cd9, Cd99, Cdc20, Cdc37, Cdc42, Cdk18, Cdt1, Cebpa, Cfl1, Chd4, Ckb, Clic1, Cln8, Clptm1, Cog6, Coro1a, Cpt1a, Creg1,
Csf1r, Csf1r-ps, Csf2ra, Cst3, Cstb, Ctsd, Ctsl, Ctsz, Cxcr4, Cyb5a, Cyba, Dctn1, Dctn5, Ddx39b, Dhrs3, Dnase1l1, Eef2, Epn1, Evi2a, Fads1, Fermt3, Flcn, Fmnl1, Folr2, Foxo3,
Fth1, Fuca1, Fxyd5, G6pdx, Gabarap, Gapdh, Gas6, Gltp, Gm10845, Pira13, Gm2a, Gm4983, Gm9222, Gna12, Gpr50, Gpsm3, Gpx4, Grn, Gsn, Gstm1, Gusb, H2-T13, H2-Q2, H2ac6, H6pd,
Hdgf, Herc1, Hexa, Hint1, Hmga2, Hmox1, Hnrnph1, Hspa1b, Idh1, Il10rb, Il27ra, Inpp4a, Irf5, Itgam, Itgb2, Itm2b, Itpk1, Jund, Kcnn4, Kdelr1, Kif22, Lamp1, Laptm5, Lasp1, Lgals3,
Lipa, LOC100504882, Lpl, Lrch4, Lrp1, Lrwd1, Lst1, Lyl1, Lyz2, Man2b1, Mapk14, Mdm2, Mid1ip1, Mir686, Mknk2, Mpeg1, Msrb1, Mxd4, Myl12b, Myo1f, Ncf1, Ndufb7, Ndufs2, Necap1, Nelfa,
Nomo1, Npc1, Npc2, Nptn, Nucb1, Nucleolin, Paqr7, Park7, Pcyox1, Pdxk, Pigt, Pisd, Pkm, Pld3, Plekho1, Plin2, Plk3, Plp2, Pltp, Plxnd1, Pmp22, Pnrc2, Ppp1r21, Prkcd, Ptms,
Ptpre, Rabac1, Rac2, Rasa3, Rgl2, Rgs10, Rgs14, Rgs2, Rhob, Rnasek, Rnf10, Rnf5, Rpl10, Rpl19, Rpl3, Rpl37, Rpl37a, Rpl6, Rpl8, Rps15a, Rps2, Rsph1, Rsrp1, Rtn3, Rtn4,
S100a4, S100a6, Sat1, Scarb1, Sdhb, Selenof, Selenot, Sema4d, Sesn1, Sgk1, Sgta, Sirpa, Slc11a1, Slc27a1, Slc6a6, Smim14, Sprr1b, Sprr2e, Sprr2g, Sptssa, Sqstm1, St3gal5, Stab1, Stk10, Stx2,
Sumo3, Sun2, Surf4, Syngr1, Tcf12, Tcirg1, Tff1, Tgif1, Tkt, Tmem43, Tmsb4x, Tnfrsf1b, Tpp1, Tram1, Trim28, Tsc22d4, Tuba1b, Tuba1c, Twf2, Txnip, Tyrobp, U2af2, Uba1, Ubb, Ubc,
Ugt1a10, Unc93b1, Uqcrc2, Wdr81, Ybx1, Ypel3, Ywhaz, Zfp36l2, Znrd2

Gene list: Interleukin-6_mouse_macrophage (SOCS3 KO)_GSE411_ligand:233
Study: GSE411
